Organism: Homo sapiens
Source: Enrichr library Proteomics Drug Atlas 2023
Set type: proteins whose abundance changes after treatment with a compound
Resource: https://www.nature.com/articles/s41587-022-01539-0

Up-regulated or higher (144):
KANK3, ARHGEF39, POLE3, PLIN2, ABTB1, FAM171A1, KDF1, SLC16A7, KCTD2, SERINC5, UNKL, NEK3, RWDD4, ABHD5, IGFBP6, FN1, CALU, PTTG1, ARSG, PRIMPOL, ADIRF, ALG8, ZBED8L, DRC4, RTN4RL2,
CROCC2, SAV1, SLC9A1, MARCKS, EPB41L1, F10, TPGS1, DDX46, DXO, ANTKMT, SPIN4, ZNF777, ELK4, KCTD18, ZNF35, KIAA0930, BOLA3, LOXL2, PRSS23, MBP, MLLT3, ZC4H2, PPP1R15B, CEP85L, ZNF142,
MIDN, INPP5J, VKORC1L1, NAA40, SLC66A2, GABRQ, AMPD1, KIAA1143, AMACR, RAPGEF5, PPP1R11, SMAD3, ASXL2, DAPK2, UBL7, CWC15, ATP5PF, CDC42SE2, ARHGEF10L, MYH3, NR4A1, FAN1, TMEM51, PTRHD1, TMCC1,
UBTD2, NR1D2, TMSB10, TCEA3, ZGRF1, GXYLT1, YBX3, PDGFC, ANKRD13B, GPANK1, SLC16A6, PDE3B, JPT1, BORCS5, SF3B5, RAD51, SP110, DOCK11, KDM8, PSIP1, PRKX, ERH, LGALSL, OSGIN2, ARMC5,
SUMO2, CRTC1, SLX4IP, HSH2D, PPP1R15A, SLC38A9, LIMCH1, BNIP2, TAF9B, DEPDC1, WDR25, ALKBH5, FAM135B, PTBP1, MARCKSL1, ASTE1, DDTL, RBPJL, PFDN1, F2RL1, SATB1, CUEDC2, KAZN, HNRNPU, BANF1,
PARPBP, RPE, TRMT2B, EGLN1, COX10, YAF2, PPIL2, LYRM1, ZNF714, AZI2, FBXW4, TCEANC2, TRAIP, ZNF611, VPS54, IP6K2, STX1A, DBF4, DSTYK

Down-regulated or lower (146):
ENO1, SLC23A2, BRD10, ZNF600, PRG4, NADK, IRX4, MSMO1, QTGAL, SFI1, HMCN1, ZNF697, DIPK1A, TRAF3, GCSH, ERG28, LMO4, NHSL1, TMC5, CNNM1, GATD1, ZNF226, PLEKHJ1, FYN, ATP6V0C,
ACTR1B, DKK1, RPLP1, GLRX5, DAD1, DIPK1B, GORASP1, ERAP1, AURKAIP1, STON2, LAMP2, CBLB, IFT57, FAM219A, PTMS, HNRNPA2B1, MYL12B, TBC1D16, ATP5F1D, BBS9, C1QTNF3, ZNF445, MYL6, MGST3, TSSC4,
ARL14EPL, ETV5, JMJD4, CYBA, CSNK2B, ATP8B2, KCTD12, PDIA4, RAB40C, CALM2, SIGMAR1, FUT1, NMU, KMT2B, EIF5A2, ZNF224, TMEM184C, EML3, ABCD1, MRAS, DNAH2, NLGN2, H2AZ1, FAM241B, PRMT8,
MRPL57, GRN, TSR2, ZNF564, PRODH, ADM, USB1, PLEK, PPP1R2B, PLD1, PLEKHM1, CCDC85B, SHOC2, KMT2C, SNX21, NUCB2, DNAJC30, RPLP2, LAMA3, CILP2, IER2, PLEKHG1, LRFN3, CHCHD4, PDGFA,
STARD5, CDKN1A, TSPAN4, PKM, FKBP7, UBQLN4, TMUB2, TOX2, ALG2, PCSK9, GMPR, ESYT2, FRS2, TFAP2C, SYNGR2, VWA5B2, UBE2A, TNNC2, RPGR, CCDC97, ARL4A, CSNK1G2, ADCK5, GPATCH2L, ITGA7,
KIAA0513, BAG3, PNPO, DNAAF2, ACTB, DES, TM7SF3, PROSER3, YIF1B, B2M, AOC1, RMDN2, COL13A1, MED19, NDUFAB1, DGKE, GSE1, ZNF444, LARP6, NCOA1, ARHGAP44

Set: BHT
